Organism: Homo sapiens
Source: Enrichr library LINCS L1000 Chem Pert
Set type: genes differentially expressed after treatment with a drug or compound
Resource: https://clue.io/

Up-regulated or higher (63):
- CYP2W1 (cytochrome P450 family 2 subfamily W member 1)
- ADH5 (alcohol dehydrogenase 5 (class III), chi polypeptide)
- ZMYND11 (zinc finger MYND-type containing 11)
- BTF3P11 (basic transcription factor 3 pseudogene 11)
- NRG1 (neuregulin 1)
- DYNC1LI2 (dynein cytoplasmic 1 light intermediate chain 2)
- CLEC4A (C-type lectin domain family 4 member A)
- TRIM13 (tripartite motif containing 13)
- CDC42 (cell division cycle 42)
- EPB41L1 (erythrocyte membrane protein band 4.1 like 1)
- NAV2 (neuron navigator 2)
- NOS2 (nitric oxide synthase 2)
- TCP10L3 (t-complex 10 like 3 (pseudogene))
- EPS15 (epidermal growth factor receptor pathway substrate 15)
- ZKSCAN5 (zinc finger with KRAB and SCAN domains 5)
- OXA1L (OXA1L mitochondrial inner membrane insertase)
- HMOX1 (heme oxygenase 1)
- TBC1D1 (TBC1 domain family member 1)
- ANXA2P2 (annexin A2 pseudogene 2)
- KIF15 (kinesin family member 15)
- RASA1 (RAS p21 protein activator 1)
- EHD2 (EH domain containing 2)
- C6orf62 (chromosome 6 open reading frame 62)
- NOTCH1 (notch receptor 1)
- IFNAR1 (interferon alpha and beta receptor subunit 1)
- ANXA11 (annexin A11)
- KDM4A (lysine demethylase 4A)
- PAGR1 (PAXIP1 associated glutamate rich protein 1)
- TAOK2 (TAO kinase 2)
- TANC2 (tetratricopeptide repeat, ankyrin repeat and coiled-coil containing 2)
- NAXD (NAD(P)HX dehydratase)
- ITFG1 (integrin alpha FG-GAP repeat containing 1)
- PPIA (peptidylprolyl isomerase A)
- KIF3C (kinesin family member 3C)
- CCNE2 (cyclin E2)
- CA12 (carbonic anhydrase 12)
- DNAJC6 (DnaJ heat shock protein family (Hsp40) member C6)
- MPP3 (MAGUK p55 scaffold protein 3)
- PLEKHJ1 (pleckstrin homology domain containing J1)
- KIF3B (kinesin family member 3B)
- TAF4 (TATA-box binding protein associated factor 4)
- DSG2 (desmoglein 2)
- IL13RA1 (interleukin 13 receptor subunit alpha 1)
- ANXA2P1 (annexin A2 pseudogene 1)
- CD40 (CD40 molecule)
- NPM3 (nucleophosmin/nucleoplasmin 3)
- NPM1 (nucleophosmin 1)
- EI24 (EI24 autophagy associated transmembrane protein)
- CTRB2 (chymotrypsinogen B2)
- PNP (purine nucleoside phosphorylase)
- COPS7B (COP9 signalosome subunit 7B)
- PRLR (prolactin receptor)
- PUM2 (pumilio RNA binding family member 2)
- OSM (oncostatin M)
- ITIH4 (inter-alpha-trypsin inhibitor heavy chain 4)
- L1CAM (L1 cell adhesion molecule)
- NFIB (nuclear factor I B)
- PDIA6 (protein disulfide isomerase family A member 6)
- ARHGAP28 (Rho GTPase activating protein 28)
- PPIG (peptidylprolyl isomerase G)
- ADCK2 (aarF domain containing kinase 2)
- AK2 (adenylate kinase 2)
- APOE (apolipoprotein E)

Down-regulated or lower (87):
ADAM17, ADAM2, AKIRIN2-AS1, ANGPT2, ANXA11, AOX1, APOBEC3A, ARHGEF17, ARMH3, ASMT, ATN1, ATXN10, ATXN7L1, AURKA, BABAM2, BIN1, BLOC1S1, CALM1, CCL5, CD28, CDC34, CEP85, CLDN7, COLGALT2, COPZ1,
CRB1, CYP1A1, CYP1A2, CYP4A11, DDX3X, DHRS7B, DHX9, DLD, DNAH3, DRAM1, EHD1, EHMT1, EIF1AX, EPHA3, ERAP1, ERG, FAM131B, FAM149A, FMO2, FOXG1, FPGS, FSD1, GET1, GPATCH8, GSDME,
GUF1, GZMK, H3C8, HESX1, HLA-DRA, HOMER2, HSD17B12, KCND3, KCNJ13, KCNJ14, LPGAT1, LRP10, METTL4, MOG, MTERF3, NALF2, NNT, NOC2L, NUP210, PCLAF, PGGHG, POP4, PRR5, RFX5, RPAP1,
SH3BP5, SLC5A6, SNHG20, SNHG32, TIMM9, ZNF10, ZNF783, ZNF787, ZNF79, ZNHIT2, ZNHIT3, ZNHIT6

Gene set: CPC006 SKLU1 6H-tg101348-11.1
